Mozavaptan_NCI-H1573
Homo sapiens, Harmonizome dataset Tahoe Therapeutics Tahoe 100M Perturbation Atlas

Mozavaptan perturbation in NCI-H1573 cell line (Tahoe Therapeutics)

Set type: drug perturbation
Association: gene-drug perturbation associations by differential expression of gene following drug perturbation
Measurement: gene expression by RNA-seq

Increased expression (100):
- NAMPT (nicotinamide phosphoribosyltransferase)
- PKM (pyruvate kinase M1/2)
- ENO1 (enolase 1)
- RPS3 (ribosomal protein S3)
- TOP1 (DNA topoisomerase I)
- TXNRD1 (thioredoxin reductase 1)
- MKI67 (marker of proliferation Ki-67)
- PGK1 (phosphoglycerate kinase 1)
- RPL4 (ribosomal protein L4)
- LAMB3 (laminin subunit beta 3)
- ASPH (aspartate beta-hydroxylase)
- BIRC3 (baculoviral IAP repeat containing 3)
- HNRNPA2B1 (heterogeneous nuclear ribonucleoprotein A2/B1)
- RPL41 (ribosomal protein L41)
- NGLY1 (N-glycanase 1)
- ITGB1 (integrin subunit beta 1)
- PRRC2C (proline rich coiled-coil 2C)
- LAMC2 (laminin subunit gamma 2)
- HSPA8 (heat shock protein family A (Hsp70) member 8)
- ZNF292 (zinc finger protein 292)
- SLTM (SAFB like transcription modulator)
- EEF2 (eukaryotic translation elongation factor 2)
- HNRNPA1 (heterogeneous nuclear ribonucleoprotein A1)
- NUP58 (nucleoporin 58)
- SRRM2 (serine/arginine repetitive matrix 2)
- MYH9 (myosin heavy chain 9)
- PTGS2 (prostaglandin-endoperoxide synthase 2)
- GPAT3 (glycerol-3-phosphate acyltransferase 3)
- ANKRD10 (ankyrin repeat domain 10)
- ARRDC3 (arrestin domain containing 3)
- ECT2 (epithelial cell transforming 2)
- RUNX1 (RUNX family transcription factor 1)
- HSP90AB1 (heat shock protein 90 alpha family class B member 1)
- LANCL2 (LanC like glutathione S-transferase 2)
- TBC1D22A (TBC1 domain family member 22A)
- CANX (calnexin)
- HOOK2 (hook microtubule tethering protein 2)
- GIGYF2 (GRB10 interacting GYF protein 2)
- TES (testin LIM domain protein)
- USP9X (ubiquitin specific peptidase 9 X-linked)
- PPP1R15A (protein phosphatase 1 regulatory subunit 15A)
- HYOU1 (hypoxia up-regulated 1)
- DSPP (dentin sialophosphoprotein)
- RPL37A (ribosomal protein L37a)
- HSPA5 (heat shock protein family A (Hsp70) member 5)
- NPM1 (nucleophosmin 1)
- YEATS2 (YEATS domain containing 2)
- SAMD4A (sterile alpha motif domain containing 4A)
- NCKAP1 (NCK associated protein 1)
- PPP2R2A (protein phosphatase 2 regulatory subunit Balpha)
- GULP1 (GULP PTB domain containing engulfment adaptor 1)
- EIF4B (eukaryotic translation initiation factor 4B)
- CALR (calreticulin)
- MATR3 (matrin 3)
- KDM6A (lysine demethylase 6A)
- TPD52 (tumor protein D52)
- APP (amyloid beta precursor protein)
- KDM3A (lysine demethylase 3A)
- ELL2 (elongation factor for RNA polymerase II 2)
- EIF3H (eukaryotic translation initiation factor 3 subunit H)
- RPS2 (ribosomal protein S2)
- BTAF1 (B-TFIID TATA-box binding protein associated factor 1)
- BZW1 (basic leucine zipper and W2 domains 1)
- AFF4 (ALF transcription elongation factor 4)
- AGO2 (argonaute RISC catalytic component 2)
- ADAM9 (ADAM metallopeptidase domain 9)
- RPL12 (ribosomal protein L12)
- HNRNPA3 (heterogeneous nuclear ribonucleoprotein A3)
- DMTF1 (cyclin D binding myb like transcription factor 1)
- CENPF (centromere protein F)
- PAPOLA (poly(A) polymerase alpha)
- ZFC3H1 (zinc finger C3H1-type containing)
- RAD23B (RAD23 nucleotide excision repair protein B)
- CDC73 (cell division cycle 73)
- GSK3B (glycogen synthase kinase 3 beta)
- SLK (STE20 like kinase)
- YTHDC1 (YTH N6-methyladenosine RNA binding protein C1)
- RPL3 (ribosomal protein L3)
- RPL26 (ribosomal protein L26)
- KLC1 (kinesin light chain 1)
- EIF3E (eukaryotic translation initiation factor 3 subunit E)
- LMO7 (LIM domain 7)
- RPS12 (ribosomal protein S12)
- RASA2 (RAS p21 protein activator 2)
- ARGLU1 (arginine and glutamate rich 1)
- OGT (O-linked N-acetylglucosamine (GlcNAc) transferase)
- LAMA4 (laminin subunit alpha 4)
- HNRNPU (heterogeneous nuclear ribonucleoprotein U)
- ADGRA3 (adhesion G protein-coupled receptor A3)
- RPL34 (ribosomal protein L34)
- ACIN1 (apoptotic chromatin condensation inducer 1)
- XRN2 (5'-3' exoribonuclease 2)
- DDX6 (DEAD-box helicase 6)
- PTPN12 (protein tyrosine phosphatase non-receptor type 12)
- DYNC1H1 (dynein cytoplasmic 1 heavy chain 1)
- SERINC1 (serine incorporator 1)
- RPN1 (ribophorin I)
- DTNA (dystrobrevin alpha)
- SYNCRIP (synaptotagmin binding cytoplasmic RNA interacting protein)
- CAMTA1 (calmodulin binding transcription activator 1)

Decreased expression (100):
- GAPDH (glyceraldehyde-3-phosphate dehydrogenase)
- NDRG1 (N-myc downstream regulated 1)
- EGFR (epidermal growth factor receptor)
- EGR1 (early growth response 1)
- PHLDA1 (pleckstrin homology like domain family A member 1)
- S100A10 (S100 calcium binding protein A10)
- ACTG1 (actin gamma 1)
- PITPNC1 (phosphatidylinositol transfer protein cytoplasmic 1)
- SLC25A37 (solute carrier family 25 member 37)
- HSP90B1 (heat shock protein 90 beta family member 1)
- INTS6 (integrator complex subunit 6)
- GPRC5A (G protein-coupled receptor class C group 5 member A)
- P4HB (prolyl 4-hydroxylase subunit beta)
- ARIH1 (ariadne RBR E3 ubiquitin protein ligase 1)
- CYP24A1 (cytochrome P450 family 24 subfamily A member 1)
- STC1 (stanniocalcin 1)
- PABPC1 (poly(A) binding protein cytoplasmic 1)
- PTMA (prothymosin alpha)
- ERO1A (endoplasmic reticulum oxidoreductase 1 alpha)
- NABP1 (nucleic acid binding protein 1)
- TPT1 (tumor protein, translationally-controlled 1)
- RPS25 (ribosomal protein S25)
- SHANK2 (SH3 and multiple ankyrin repeat domains 2)
- CST3 (cystatin C)
- CAV1 (caveolin 1)
- PDIA3 (protein disulfide isomerase family A member 3)
- WASF2 (WASP family member 2)
- IGFBP3 (insulin like growth factor binding protein 3)
- CD55 (CD55 molecule (Cromer blood group))
- TMSB10 (thymosin beta 10)
- CEACAM6 (CEA cell adhesion molecule 6)
- GNAS (GNAS complex locus)
- LOC102724023 (glutamine amidotransferase class 1 domain containing 3B)
- RAB7A (RAB7A, member RAS oncogene family)
- ZSWIM6 (zinc finger SWIM-type containing 6)
- IER3 (immediate early response 3)
- ZMYND8 (zinc finger MYND-type containing 8)
- AKR1C1 (aldo-keto reductase family 1 member C1)
- NFKBIZ (NFKB inhibitor zeta)
- MCL1 (MCL1 apoptosis regulator, BCL2 family member)
- PDE8A (phosphodiesterase 8A)
- HMGA1 (high mobility group AT-hook 1)
- BTG1 (BTG anti-proliferation factor 1)
- THSD4 (thrombospondin type 1 domain containing 4)
- POLR2A (RNA polymerase II subunit A)
- NSUN6 (NOP2/Sun RNA methyltransferase 6)
- HLA-B (major histocompatibility complex, class I, B)
- CALM1 (calmodulin 1)
- PPIB (peptidylprolyl isomerase B)
- MYO1E (myosin IE)
- AGAP1 (ArfGAP with GTPase domain, ankyrin repeat and PH domain 1)
- TMEM165 (transmembrane protein 165)
- ARF4 (ARF GTPase 4)
- DLG1 (discs large MAGUK scaffold protein 1)
- FOSB (FosB proto-oncogene, AP-1 transcription factor subunit)
- CSTB (cystatin B)
- CDCP1 (CUB domain containing protein 1)
- RAB10 (RAB10, member RAS oncogene family)
- PACS1 (phosphofurin acidic cluster sorting protein 1)
- UBC (ubiquitin C)
- LOC112694756 (uncharaterized LOC112694756)
- P4HA1 (prolyl 4-hydroxylase subunit alpha 1)
- AGR2 (anterior gradient 2, protein disulphide isomerase family member)
- FOXP1 (forkhead box P1)
- MAP3K13 (mitogen-activated protein kinase kinase kinase 13)
- CAV2 (caveolin 2)
- PDE4D (phosphodiesterase 4D)
- CCND1 (cyclin D1)
- FUS (FUS DNA/RNA binding protein)
- IRF1 (interferon regulatory factor 1)
- RAB1A (RAB1A, member RAS oncogene family)
- FNDC3B (fibronectin type III domain containing 3B)
- BLZF1 (basic leucine zipper nuclear factor 1)
- CCNI (cyclin I)
- CPE (carboxypeptidase E)
- CEACAM5 (CEA cell adhesion molecule 5)
- NUMB (NUMB endocytic adaptor protein)
- KMT2A (lysine methyltransferase 2A)
- CUX1 (cut like homeobox 1)
- BIRC6 (baculoviral IAP repeat containing 6)
- VCL (vinculin)
- COXFA4L3 (cytochrome c oxidase associated subunit FA4L3)
- AHNAK (AHNAK nucleoprotein)
- ELF3 (E74 like ETS transcription factor 3)
- PDLIM5 (PDZ and LIM domain 5)
- SERPINB1 (serpin family B member 1)
- HM13 (histocompatibility minor 13)
- RPS23 (ribosomal protein S23)
- POTEF (POTE ankyrin domain family member F)
- CSNK1E (casein kinase 1 epsilon)
- SLC38A2 (solute carrier family 38 member 2)
- PATJ (PATJ crumbs cell polarity complex component)
- BRD2 (bromodomain containing 2)
- TRAF3 (TNF receptor associated factor 3)
- BBX (BBX high mobility group box domain containing)
- BPTF (bromodomain PHD finger transcription factor)
- PHF21A (PHD finger protein 21A)
- CD99 (CD99 molecule (Xg blood group))
- JMJD1C (jumonji domain containing 1C)
- FTH1 (ferritin heavy chain 1)
